# 24hr doxorubicin

Organism: Rattus norvegicus
Source: Enrichr library TG GATES 2020
Set type: genes differentially expressed in rat or human cells and tissues after a compound
Resource: https://toxico.nibiohn.go.jp/english/

Genes (282):
Ablim3, Acaca, Acacb, Acly, Acsm3, Acyp2, Adam8, Adamts1, Adgrf5, Adra2b, Aen, Aff4, Alas2, Aldh1a1, Alox15, Amn1, Anapc2, Angptl6, Ap1s2, Apln, Aqp1, Arhgdib, Arid1a, Arl11, Arl4a,
Asap2, Aspm, Tat, Atxn1l, Aurkb, Avpr1a, Axl, Bco1, Bptf, Bub1, C2h4orf46, Casp2, Cav2, Ccn2, Ccna2, Ccnb1, Ccnb2, Ccnd1, Ccnf, Ccng1, Cd163, Cdc20, Cdc25b, Cdk14, Cdkn1a,
Cdkn2c, Cdkn3, Cebpb, Cenpf, Cenpw, Cfd, Cgn, Cish, Cmya5, Col1a2, Comtd1, Ctse, Cyb561a3, Ddc, Ddhd1, Ddit4, Dixdc1, Eci1, Edc3, Elovl6, Enc1, Eri2, Esm1, Etl4, Extl1,
Fabp4, Fancd2, Fasn, Fcrla, Fgl1, Fgl2, Fmo5, Foxa2, Foxh1, Fyco1, Gas6, Gcn1, Gde1, GM4961, Gpam, Gpr146, Gpr68, Hamp, Hbb-b1, Heatr4, Herpud1, Hes1, Hes6, Hpgd, Hycc2,
Hyls1, Id1, Id4, Ier3, Ifitm3, Ift25, Ikbip, Il6r, Inhba, Insig1, Ip6k2, Irf1, Irf2bp2, Isg20, Itga1, Itga6, Jak3, Jam3, Kif11, Kif20a, Kif22, Kifc1, Klf15, Klf3, Kmt2a,
Lama2, Lhfpl2, Lmcd1, Lmnb1, LOC100909928, LOC102557498, Lpin1, Lpl, Lrat, Lrg1, Lum, Lysmd2, Lyst, Mab21l3, Mcm10, Mdm2, Med13, Mfsd2a, Mid1ip1, Miox, Mki67, Mmp2, Mpzl2, Msi2, E2f2, Mst1,
Mtap, Mybl1, Myh10, Naaa, Nat8f5, Nedd9, Negr1, Nfil3, Nfkbiz, Nhej1, Noct, Nqo1, Nr0b2, Nr1d1, Nr1i3, Nr3c1, Nrcam, Nrep, Nrg1, Nrip1, Omd, Osbpl11, Osgin1, Pabpn1, Paip1,
Pard3, Parp4, Pcp4l1, Pdgfc, Pdk4, Pdlim2, Pdp2, Per1, Pim3, Pkdcc, Pklr, Pla1a, Pla2g12a, Plk4, Ppp1r2, Prc1, Prnp, Proser2, Prtg, Psat1, Pter, Ptprb, Pts, Pttg1, Pxdn,
Pxmp4, R3hdm2, Rab13, Rab30, Racgap1, Rad51b, Rapgef2, Rasgef1b, Rcan1, Rell1, Rgs3, Rgs5, Ripk4, Rnase6, Rnd2, Rnd3, Rnf125, Rnf144a, Rrm1, Rsad2, Rtp3, Sall1, Sash3, Sbspon, Scd,
Scn1b, Scpep1, Sesn2, Sgf29, Skil, Slbp, Slc22a5, Slc2a5, Slc39a6, Ca1, Slc4a1, Slc6a4, Smad7, Smarca2, Smc4, Smim24, Sox4, Sparcl1, Spon2, Spring1, Srd5a1, St3gal1, Stac3, Syne1, Synpo,
Tacc3, Thrsp, Tkfc, Tmem176a, Tmem86a, Tnfrsf11b, Tnfsf13, Tom1l2, Top2a, Tp53inp1, Trim36, Trim59, Tsc22d1, Tsc22d3, Ubash3b, Ube2o, Ugt2b1, Usp2, Vezf1, Vgll4, Vnn1, Vps13c, Yars2, Zeb2, Zfp189,
Zfp292, Zfp354a, Zfp36l1, Zfp518b, Zfp688, Znrf1
